# BRD-A19500257_geldanamycin_HA1E_24_h_0.37_um

Organism: Homo sapiens
Source: Harmonizome dataset LINCS L1000 CMAP Signatures of Differentially Expressed Genes for Small Molecules
Set type: small molecule perturbation
Association: gene-small molecule associations by differential expression of gene following small molecule perturbation
Measurement: gene expression by L1000 assay

Increased expression (159):
YKT6, LETMD1, NUSAP1, ARMCX1, ADGRG6, HSP90AB1, NCAPD2, WFS1, PTK2B, NME5, PIP5K1B, CCDC28A, TPBG, MMP9, MYO5C, SPR, FGFR2, CD9, FRY, FCGBP, CLDN18, GRAMD1C, ANXA10, SKP2, CD40,
CDK19, CXCL13, RPS5, WFDC2, GALC, ABCC5, PCDH17, GOLGB1, RGS1, CXCR4, BCL6, EIF4B, GPM6B, KRT13, BMP4, 1060P11.3, DRC9, LRRC1, MME, SFTPC, IL1R2, AGAP1, NEDD4L, COBL, HPGD,
COL21A1, CLEC11A, PAK4, LITAF, HSD17B6, TCTN1, PLAAT3, CENPE, HSPA1A, PTPRN2, SIK1, CRISP3, NELL2, DPP4, HSPA8, UTP14C, S100A8, CD163, NOP53, TCIM, ZSCAN18, P3H2, SPINT2, LAMP3, ENPP2,
HSP90B1, MYO6, RGS2, FXR1, HBB, EIF2AK3, KLF5, ECHDC2, MAOA, HSPA2, IL1B, HSPD1, ASS1, ITPKB, SELENBP1, PBX1, AGR2, TSPYL5, PFDN5, KDM5D, OGDHL, GDPD5, IGHMBP2, HSD17B11, KCNJ2,
HECA, PSCA, SLC11A2, KIF20A, PFKM, SCNN1A, RETREG1, SLC12A7, HSPH1, PCP4, NISCH, CD14, ESR1, DDIT4, TACSTD2, EPHA4, SLC2A3, ITFG1, GSTZ1, CAST, DDX3Y, FZD5, EPCAM, LY6E, MTUS1,
ASCL1, GLUL, SCGB2A1, A2M, SLC2A10, SLPI, LTA4H, GABRP, IGFBP2, CCNA1, HSPA6, SLC46A3, HLA-E, HMGB2, CITED2, EYA2, CEBPD, LTF, RAD21, CCNG1, NNT, ADGRG2, COL3A1, C1orf54, TBC1D8,
IDO1, MCAM, PTOV1, FCGRT, ATP9A, CASP7, AURKA, KIZ, FPR1

Decreased expression (194):
ACLY ADAM12 ADAMTS1 ADGRG1 AHNAK2 AIMP2 AK4 AKAP12 ALB ALCAM ALDH1A3 AMDHD2 AMIGO2 ANPEP ANXA1 AP2B1 AREG ARHGEF40 ASPN ATP5MC1 AXL BHLHE40 BNIP3 BZW1 C3
C6orf62 CCL2 CCR7 CD24 CDH2 CDKN1C CEP170 CFD CLEC2B COL14A1 COL1A1 COL6A2 COL9A3 COMP CPE CREB1 CRIP2 CRISPLD2 CXCL12 CXCL14 CXCL8 CYP1B1 CYTH1 CYTL1 DACT1
DHRS2 DLX2 DPYSL3 DSE DSP DUSP10 DUSP22 ECM1 EGR1 EIF1AX EIF5 EIF5A ELK3 EMP1 EPHB2 ETS1 FABP1 FABP5 FAM216A FBN1 FOSL1 FZD7 G0S2 GADD45B GAL
GFPT2 GGH GLIPR1 GLS GNAS GRB10 GREM1 HES1 HLA-DQA1 HMGCS2 HMOX2 ID4 IER2 IER3 IFRD2 IGFBP3 IGFBP6 IGHM IL32 INHBA INSIG1 ITGAV ITM2A JAG1 JPT1
JUN KHDRBS3 KLF10 KLF4 KLF6 KLF7 KRT10 KRT14 KRT6B LAPTM4B LIF LMCD1 LOX MAF MAFB MALL MAP1B MARCKSL1 MCL1 MFAP5 MOK MT1X MTSS1 MYO1B NEFL
NKX3-1 NOP16 NREP NTM PDGFC PDGFD PDZK1IP1 PFKP PHLDA1 PHLDA2 PLAGL1 PLAT PLAU PMEPA1 POLD4 POP5 PRKCA PUS7 RBP1 REG3A ROBO1 RRS1 RUFY3 RUNX1 S100A2
SATB2 SCD SEMA3C SERPINB2 SERPINE1 SERPINE2 SFRP1 SLC16A1 SLC20A1 SLC7A5 SNAI2 SOX4 SOX9 SPARC SPHK1 SPINK2 SPOCK1 SRM SRPX STK10 STK17A TAX1BP3 TGFBI THBS2 TIPARP
TLE1 TM4SF1 TNC TNFRSF12A TRBC1 TSC22D2 TSPAN7 TUBA4A TUBB2A TUBB2B TUBB6 UBE2E3 UPP1 VAT1 VCAN VEGFC XIST ZFP36L1 ZMIZ1
